Organism: Homo sapiens
Source: CM4AI KOLF21J CRISPRi Gene Perturbation Atlas, Harmonizome

Up-regulated genes (214):
ACTL8, ADAM7, ADGRD1, ADGRE3, ALG10B, APBB1IP, APOL1, APOL6, APOM, ARHGEF26, ASB5, ASL, ASMT, AVP, BCO1, BRD3OS, BTBD16, C11orf91, C2CD4B, C8G, CA5A, CA7, CACNA1S, CALHM4, CARD16,
CATSPERT, CCDC83, CCNB3, CD34, CDC20B, CFP, CHCT1, CITED1, CLCF1, CLCNKB, CLDN23, CLDN5, CLEC18B, CLTB, CMKLR1, CPLANE2, CPLX1, CPN2, CSF3, CSNK2A3, CST7, CTXN2, CX3CL1, CXorf65, CYP26B1,
DEFB134, DENND5A, DLX6, DMP1, DNAJB1, DTWD2, DUT, DUXB, ELAC2, EN1, EPN3, ERAP2, ETFBKMT, FAM25A, FDXR, FHIP2A, FNDC9, FOLR1, FOXN4, FOXR1, GAB4, GABRA6, GBX1, GEMIN6, GLCCI1,
GLDN, GLYAT, GOLGA6A, GOLGA6B, GOLGA6L7, GPR55, GPR85, GPRASP3, GPRC6A, GRAP2, GREM1, GSTT2, HHIPL2, HKDC1, HNF4A, HSD3B2, HTD2, HTR1B, HTR2A, IL1A, IL4I1, IL9R, INKA2, INPP5A, ISLR,
ITGB7, KASH5, KCNA1, KCNK1, KDM3B, KIAA1755, KLK12, KRABD5, LBHD1, LILRB5, LIPH, LITAF, LOXL4, LRCOL1, LRRC63, LY6H, MAFB, MAG, MAP3K7CL, MCM7, MDM2, MISP, MMP12, MSS51, MUSTN1,
MYH7, MZB1, NAA60, NANOGNB, NDP, NFIX, NKX6-1, NLRP14, NOD2, NUCKS1, NUDT18, NUFIP1, NUMA1, ODF1, OR2D3, OR2J3, OR52P1, OR56B1, OR5A1, PARVG, PCDHGA12, PCDHGB2, PHOSPHO1, PIGZ, PIWIL3,
PKP1, PLCD4, POFUT1, POTEA, POTEF, PPEF2, PPP1R3G, PRCD, PRKAR1B, PRRT1B, PRTN3, PSG9, PTGDR, RAE1, RAP1B, RASL10A, RELN, RFX6, RGPD3, RHOB, RTL8A, RTN2, SACK1A, SEPTIN14, SERPINA11,
SGCG, SH2B2, SHCBP1L, SLC25A27, SLC26A9, SLC28A1, SLC45A3, SLCO1C1, SMKR1, SMPD3, SOWAHB, SPACA5, SPINK13, SPOCD1, SSX3, STS, SUPT20HL1, TACSTD2, TAGLN, TCAP, TECRL, TENT5D, TET1, TGM7, TMC5,
TMEM139, TMEM143, TPH1, TYMP, UMAD1, VIT, VPREB3, WFDC8, WNT8A, ZDHHC19, ZFP92, ZNF324B, ZNF831, ZNF892

Silenced gene: DGKD
